# TNNI3K

Organism: Homo sapiens
Source: Harmonizome dataset LINCS L1000 CMAP CRISPR Knockout Consensus Signatures
Set type: gene perturbation
Association: gene-gene associations by differential expression of gene A following perturbation of gene B
Measurement: gene expression by L1000 assay

TNNI3 interacting kinase. This gene encodes a protein that belongs to the MAP kinase kinase kinase (MAPKKK) family of protein kinases. The protein contains ankyrin repeat, protein kinase and serine-rich domains and is thought to play a role in cardiac physiology. [provided by RefSeq, Sep 2012] (NCBI Entrez Gene Database, 51086)

Increased expression (249):
DNAJA3, TPSAB1, CRABP1, IGFBP2, AEBP1, VDAC1, GNAS, CILP, ELN, RNASE1, HIRA, COMP, SFRP4, CCNB1, PTGIS, KRT18, LRRC15, OLFM4, LEF1, SUPV3L1, CTSG, PMP22, LGALS3BP, MYB, DHRS7,
NNMT, IGLL1, FABP4, ADGRF5, GNA11, INHBA, HSPA1A, ISLR, KRT8, THBS4, PDGFRA, PCOLCE, DCN, CFB, TM4SF1, SLIT2, P3H2, RAD23B, CEL, TIMM17B, TYMS, TMEM204, TCF4, ASPN, GAL,
SPINT2, NUPR1, CDC42, KIF20A, ITGBL1, PLS3, LMNB1, CLEC3B, PPL, TIMP3, UBE2L6, TMEM131L, JAM3, MFAP4, GPX3, FN1, MFAP2, SOX11, FBLN1, TENM3, C1R, THBS2, CCP110, ID1, PLXND1,
NAGPA, BEX3, CCL2, JCHAIN, PLA2G2A, NETO2, NMU, MALL, FBLN5, TIMM13, KRT14, FLT1, COXFA4L2, WDR13, CD93, PHACTR2, DUSP1, CHPT1, PRSS3, G6PD, PRSS8, TPD52L1, ADIPOR2, AREG, TAGLN,
ARHGAP44, PLK2, NPTX2, TTN, ROGDI, FIS1, ADIRF, PNKP, PXDN, PDGFD, TMSB15A, BSG, MGP, FXYD1, IL7R, OXA1L, CCL21, ECHDC3, AK1, TGFBI, SERPINE2, LIMCH1, FMOD, KRT6B, ATP8A1,
DHCR7, PCBP2, COL10A1, CPA3, LAMP5, ABCC1, THOC6, IFI30, COL16A1, F13A1, IL32, SVEP1, IGHMBP2, SCARB1, GSTA1, XYLT1, HNRNPA0, STK26, CCN5, ACTC1, COX7A1, CTSK, GTF3C1, CDKN2C, HMOX2,
GOLM1, MGST2, GOLGA8H, DACH1, NME3, LSM5, ELP5, FGF9, PDGFRL, MXRA7, PCSK6, IGFBP6, MFAP5, IL6, RGS16, SIRT3, SLIT1, HSPB7, HSD17B11, MGRN1, CKM, MXRA5, PPP2R5E, SULF1, DYNLL1,
CCNG2, PPIC, SOX9, POLG2, PFDN6, HSPG2, KCTD5, VCAM1, SCAND1, COQ8A, HEPH, LTBP2, HMMR, DPYSL3, FKBP1A, PENK, MB, MBOAT2, NDE1, ENG, MKNK2, JUP, DSP, LOC283683, HCFC1R1,
KLK5, EMCN, FSTL1, ABAT, GLS, TGM2, LY6E, H2AX, MPO, GPI, HOXC10, BGN, EGFL6, PDIA3, VEGFD, METTL22, SYNPO, FAM110B, MYL11, MMP2, MEOX2, CD36, STX4, PDGFC, SERPINF1,
RAPGEF5, EIF5A, MT1E, ECI1, VEGFC, DHCR24, ELOB, EFNB2, RABEP2, ABHD17A, RTL8C, COCH, MAGED1, PPIB, AGR2, SMC1A, CTSZ, TUBA3D, BCAT2, DEXI, CD70, EPHX2, CXCL10, GGT5

Decreased expression (250):
S100P, AQP3, DMTF1, ADAM28, KDM5D, ITM2C, KYNU, UPK1B, DAPK1, BPHL, RPS4Y1, BAMBI, TUBB2A, MBOAT7, TCIM, PSAT1, PPBP, CXCL1, MFAP3L, DHDDS, SRGN, MUC16, BASP1, YTHDF1, ASRGL1,
CLDN10, CALB1, SLC6A14, SEL1L3, WNT5A, PIP5K1B, MNAT1, CNTN1, DDX11, PLP1, YPEL5, BCAT1, SLC1A1, TFPI, SPATS2, GRB7, KRT23, SNAP25, VNN1, H2AC6, KCNJ15, GMDS, SALL1, MYCN, CYP3A5,
TRIM22, CYP1A1, HAL, PIPOX, ALDH2, NAV2, DEFB1, ALDH5A1, CD59, DDX3Y, RNF167, RNASET2, ELL2, EIF1AY, PDE4B, JAK1, FCGBP, HAMP, TIMP4, TMEM100, UCP2, GCK, IL6R, HCLS1, WASHC4,
MMP10, XPO7, TEX30, BET1, ABI1, DNAJC15, SRC, IRS1, NRCAM, CST1, SLAMF7, NPAS2, BHLHE41, KMO, CXCL5, CALML5, MAL, DIPK1A, MEIS1, DMD, PTPRZ1, BCL2A1, H2AZ2, CLU, SIK1,
SAT1, PRKD3, GLDC, RAB11FIP1, CFAP298, NRIP3, GBA3, LASP1, ATP2A2, ODC1, SCGB2A1, QPCT, FOXC1, OSBPL3, CDCA4, CASP10, GK3, SORL1, ZMAT3, SLC6A1, ZIC1, CDKN1A, CRISP3, HLTF, ENO2,
CYP24A1, TKTL1, DDX42, STX7, DHRS9, TGFB2, LCN2, APOC2, DONSON, PAK1IP1, TMEM47, RGS10, HNRNPH3, TARBP1, PJA2, ITPRID2, MDFIC, LYPD1, CYBA, SUB1, SERPINA5, AKAP9, TTC3, ACTG2, VOPP1,
DKFZP586I1420, TPM4, BTG2, MAMLD1, TFDP1, SGCG, GDI2, TFPI2, MCAM, BCAR3, FOSL1, PRP4K, BPGM, TNC, TRIP6, MYRF, ITGB3, RHOA, AQP9, LYPLA1, CSRP3, EVI2A, AHR, LEFTY1, KLF10,
SHTN1, NEBL, COPA, DIP2C, HSPA8, RASSF2, TOMM20, TOX3, NQO2, TMEM268, CPM, AHNAK2, SLC15A2, MMP7, ACKR3, ATP6V1B2, CREB3L2, GAD1, CHST15, KRT10, OGDHL, SCGB2A2, BCHE, EGR1, AEN,
HOXB6, SEPTIN2, WIPI1, CAMK2N1, GAPDH, EAF2, ALCAM, EGR3, CCL20, CXCL8, CYP7A1, G6PC1, STC1, SLC25A13, DHRS2, GRWD1, UFM1, TBC1D8, PF4, SERPINB8, HLA-DOB, CORO1C, NR3C1, COL7A1, PDZD8,
SLC4A4, PMP2, RARRES1, PPARGC1A, SYNJ2, TAB2, NEDD9, SNHG32, CDC5L, VNN2, NCK1, MAGEH1, MUC4, KRR1, CDK14, HOXB2, HS3ST1, DLG5, ABCA1, BNIP3L, KRT2, DDIT4, BMP6, NUP153, SCUBE2

Link: https://ncbi.nlm.nih.gov/gene/51086
